# CPC014 HT29 6H-hy-50878-10.0

Organism: Homo sapiens
Source: Enrichr library LINCS L1000 Chem Pert
Set type: genes differentially expressed after treatment with a drug or compound
Resource: https://clue.io/

Up-regulated or higher (52):
- TAPBPL (TAP binding protein like)
- KAT2B (lysine acetyltransferase 2B)
- AGRN (agrin)
- COCH (cochlin)
- VAPB (VAMP associated protein B and C)
- TLCD3A (TLC domain containing 3A)
- ATP2B4 (ATPase plasma membrane Ca2+ transporting 4)
- IPPK (inositol-pentakisphosphate 2-kinase)
- IDUA (alpha-L-iduronidase)
- NOTCH1 (notch receptor 1)
- MRPL24 (mitochondrial ribosomal protein L24)
- SMC1A (structural maintenance of chromosomes 1A)
- TBC1D9B (TBC1 domain family member 9B)
- ATP6V0A1 (ATPase H+ transporting V0 subunit a1)
- CCNC (cyclin C)
- BAP1 (BRCA1 associated deubiquitinase 1)
- EML4 (EMAP like 4)
- SPAG7 (sperm associated antigen 7)
- ABCA5 (ATP binding cassette subfamily A member 5)
- AGK (acylglycerol kinase)
- CLEC4A (C-type lectin domain family 4 member A)
- HLA-DRB4 (major histocompatibility complex, class II, DR beta 4)
- EBP (EBP cholestenol delta-isomerase)
- KAT6A (lysine acetyltransferase 6A)
- CHML (CHM like Rab escort protein)
- HIGD2A (HIG1 hypoxia inducible domain family member 2A)
- DCTD (dCMP deaminase)
- CPS1-IT1 (CPS1 intronic transcript 1)
- CAPN10 (calpain 10)
- ADSL (adenylosuccinate lyase)
- RAC2 (Rac family small GTPase 2)
- PSMD10 (proteasome 26S subunit, non-ATPase 10)
- NEU2 (neuraminidase 2)
- HNF4A (hepatocyte nuclear factor 4 alpha)
- EI24 (EI24 autophagy associated transmembrane protein)
- POU3F2 (POU class 3 homeobox 2)
- PLA2G2E (phospholipase A2 group IIE)
- C5 (complement C5)
- KLHL27 (kelch like family member 27)
- CCND2 (cyclin D2)
- NTRK2 (neurotrophic receptor tyrosine kinase 2)
- CELF2 (CUGBP Elav-like family member 2)
- ITGA4 (integrin subunit alpha 4)
- FDFT1 (farnesyl-diphosphate farnesyltransferase 1)
- ATP6V1C1 (ATPase H+ transporting V1 subunit C1)
- NPAS1 (neuronal PAS domain protein 1)
- AJAP1 (adherens junctions associated protein 1)
- CA14 (carbonic anhydrase 14)
- HIGD1B (HIG1 hypoxia inducible domain family member 1B)
- ATP2C1 (ATPase secretory pathway Ca2+ transporting 1)
- CLPX (caseinolytic mitochondrial matrix peptidase chaperone subunit X)
- ABL1 (ABL proto-oncogene 1, non-receptor tyrosine kinase)

Down-regulated or lower (66):
ACAA1 ACKR2 ACOT7 ADAMTS2 ADM AKAP13 ALX3 ARF1 ARL6IP1 ATP6V1D ATP8B2 B4GALT4 BCAT2 BNIP3L BPI BZW1 C2 CALM1 CAPZB CCN2 CCPG1 CD84 CDH6 CDK10 CEP57
COBLL1 COG7 COLGALT2 COPB2 CPNE6 CRX CRYZL1 CTNNA1 DCTN1 DDX47 DNAI1 ECEL1 ELF5 EML3 ETF1 FHL1 FOXC2 GART GNPDA1 GPATCH8 GPR153 HLA-DRA IGFBP3 IL1B JHY
KAZN LPGAT1 MRPL19 MTCL1 NCK2 NRG1 PDGFRL PRDM14 PSMD12 PTK2 SESN1 SKIC2 SMNDC1 TRIB1 TSPAN3 WASHC3
